# CRCGN009_HEPG2_24H:N02

Organism: Homo sapiens
Source: Harmonizome dataset Carcinogenome Chemical Perturbation Carcinogenicity Signatures
Set type: small molecule perturbation
Association: gene-small molecule perturbation associations by differential expression of gene following small molecule perturbation
Measurement: gene expression by L1000 assay

theophylline 20.2 um perturbation at 24 h in HEPG2 (Carcinogenome)

Increased expression (54):
- MEF2C (myocyte enhancer factor 2C)
- INPP4B (inositol polyphosphate-4-phosphatase type II B)
- MAMLD1 (mastermind like domain containing 1)
- CLPX (caseinolytic mitochondrial matrix peptidase chaperone subunit X)
- EPHA3 (EPH receptor A3)
- MAP7 (microtubule associated protein 7)
- TIAM1 (TIAM Rac1 associated GEF 1)
- CASP2 (caspase 2)
- C2CD2 (C2 calcium dependent domain containing 2)
- RPL39L (ribosomal protein L39 like)
- ABCC5 (ATP binding cassette subfamily C member 5)
- EVL (Enah/Vasp-like)
- HLA-DMA (major histocompatibility complex, class II, DM alpha)
- KLHL9 (kelch like family member 9)
- VAV3 (vav guanine nucleotide exchange factor 3)
- MLLT11 (MLLT11 transcription factor 7 cofactor)
- HERC6 (HECT and RLD domain containing E3 ubiquitin protein ligase family member 6)
- ATP11B (ATPase phospholipid transporting 11B (putative))
- RPP38 (ribonuclease P/MRP subunit p38)
- JADE2 (jade family PHD finger 2)
- KCNK1 (potassium two pore domain channel subfamily K member 1)
- IKZF1 (IKAROS family zinc finger 1)
- MYL1 (myosin light chain 1)
- SYNGR3 (synaptogyrin 3)
- KLHL41 (kelch like family member 41)
- CHMP6 (charged multivesicular body protein 6)
- TBC1D10C (TBC1 domain family member 10C)
- MYBPH (myosin binding protein H)
- RRS1 (regulator of ribosome synthesis 1)
- CNPY3 (canopy FGF signaling regulator 3)
- SCRN1 (secernin 1)
- RYR3 (ryanodine receptor 3)
- ADRB2 (adrenoceptor beta 2)
- TNNI1 (troponin I1, slow skeletal type)
- NUDT9 (nudix hydrolase 9)
- MYL11 (myosin light chain 11)
- CHRNB3 (cholinergic receptor nicotinic beta 3 subunit)
- CSRP3 (cysteine and glycine rich protein 3)
- KRT36 (keratin 36)
- TNNC2 (troponin C2, fast skeletal type)
- APBB1IP (amyloid beta precursor protein binding family B member 1 interacting protein)
- RYR1 (ryanodine receptor 1)
- SYNPO2L (synaptopodin 2 like)
- KCNV2 (potassium voltage-gated channel modifier subfamily V member 2)
- CD37 (CD37 molecule)
- TIMM22 (translocase of inner mitochondrial membrane 22)
- MYL2 (myosin light chain 2)
- NR1H2 (nuclear receptor subfamily 1 group H member 2)
- DCAF4 (DDB1 and CUL4 associated factor 4)
- IKBKE (inhibitor of nuclear factor kappa B kinase subunit epsilon)
- STXBP2 (syntaxin binding protein 2)
- ENO3 (enolase 3)
- MYOZ2 (myozenin 2)
- TANC2 (tetratricopeptide repeat, ankyrin repeat and coiled-coil containing 2)

Decreased expression (36):
VAT1 CASP7 PCNA CDKN1B TARBP1 TLCD3A ZMIZ1 HERPUD1 CDC20 PLEKHJ1 LDHD SNX11 ITGB1BP1 MRPS2 THAP11 ARID5B NR2F6 NSDHL ITFG1 CCNB2 GOLT1B DERA RGS2 MTA1 ZDHHC6
IARS2 FASTKD5 FABP5 ADI1 CCNB1 ZW10 REEP5 NCOA6 DNAJA3 NT5DC2 NRIP1
